Set: BRD-K35296094
Species: Homo sapiens
Database: Harmonizome dataset LINCS L1000 CMAP Chemical Perturbation Consensus Signatures
Set type: small molecule perturbation
Association: gene-small molecule associations by differential expression of gene following small molecule perturbation
Measurement: gene expression by L1000 assay

Increased expression (285):
SIVA1, COQ3, FASTKD2, COA1, NDUFB2, NUP37, ATRAID, INTS12, ASNSD1, ITGAE, OXSM, ITGB3BP, NDUFB1, FAM162A, CCDC59, EAPP, COMMD3, CYP20A1, TGDS, ATP5F1C, TIMM8A, GMFG, ABT1, ORC4, SNX2,
SGCB, RWDD1, IFT52, CENPQ, POLB, MRPL22, GEMIN2, ADK, MDH1, CHEK2, S100A4, COX7A2, NDUFB3, POT1, MTERF4, GPN3, BDH2, TBCC, RPP30, ARL1, CCNH, MLX, TTC1, EIF2B3, NDUFB8,
KIN, MNAT1, BNIP1, PDE6D, NDUFS4, ERCC8, RNF7, MRPL42, NFU1, ARL3, H1-5, MRPS18C, NTAN1, TSLIG2, MTX2, CLN5, MTSS1, MRPS33, WDR12, COX17, MTRF1, CRBN, NDUFB7, TM6SF1, SNRNP25,
GTF3C3, NGDN, THUMPD2, TMEM14B, PPA2, PDSS1, CMC2, COX7A2L, LAGE3, FASTKD1, ABITRAM, TBC1D19, COX5B, NIF3L1, UFSP2, PIGH, TMEM70, PSMB9, PAX3, CETN2, MRPL35, OSGEPL1, LIPT1, HIKESHI, PDK1,
GINS2, AGK, SLC35A1, MGMT, WASHC3, SUCLG1, NRAS, AKAP5, AP4S1, DTYMK, PTCD3, NDUFAB1, RPA3, HACD1, PRIM2, ZMYM6, MRPS22, C1GALT1C1, DCAF17, BAG4, DNAJC24, GSTO1, TMEM168, PSMA6, NDUFB6,
MCTS1, FARS2, CRADD, SCP2, KLHL7, MTO1, H2BC14, MRPL11, H1-4, TRMT61B, PSME1, ELP4, PPIH, MAD2L1BP, ATG12, CZIB, ZKSCAN3, EZH2, SEPTIN2, RBX1, NIT2, H2BC3, COPS4, PRKRA, SPA17,
RNF8, CYB5A, POLR2G, FNTA, POP5, SEC22A, TRAPPC2L, TBCE, PRPS1, NDUFA2, DDX50, RPP40, AIMP1, SDHC, SH3BGR, PEX3, HOXA2, SMIM8, MED21, RNF5, TMEM242, LAMTOR5, UBE2D4, UQCRQ, TM2D1,
FKBP3, DUS4L, APOO, CDKL1, YAF2, GLMN, PIAS2, PSMD10, NDUFB5, METTL5, FASTKD3, MED28, HAX1, ZNHIT1, TFDP2, GIN1, DTWD1, DNAJC8, HPGDS, PEX13, TMEM126B, PPWD1, MSR1, HEMK2, CFAP20,
POLE3, MRPS15, IFT46, TSPAN3, HLA-DMB, PRCP, ATP6V0A2, STX2, FAM149B1, GHITM, EIF4E2, PSMA5, EXOG, MBIP, ATP5F1E, PARPBP, DCTN3, SLC25A46, SS18L2, RABEPK, OSER1, CUL2, TMEM59, ZC4H2, NOC3L,
PRKAA1, SETMAR, ANTXR1, NDUFA10, HADHA, KANSL2, CCNC, TXNDC15, VAMP5, CDK5, LSM1, NCK1, NXT1, RER1, DNAJC15, SPC25, UNC50, TIPIN, TBX5, PPAT, GCHFR, SLC35A3, COX7C, C1orf54, TYROBP,
CYBRD1, MAD2L1, TBCA, ECI2, ZNF614, CCDC88C, SKIC8, CIAO2B, ATP5MF, COPS5, CD58, ACTR5, ABAT, H2BC17, VBP1, CHRNA5, UBE2N, SRP14, UQCRC2, SRSF7, CINP, POLE2, DPM1, COMMD10, HPF1,
MAB21L2, MOCS2, LYRM4, NDUFS1, TMEM14A, ATXN7L1, MIS12, LSM3, MAT2B, TREM2

Decreased expression (182):
BRD4, NBPF10, RNF216, PRKCSH, EP300, CHD4, AP3D1, EGFR, UBE4A, YLPM1, NFIC, PRPF8, ACTN4, BAZ2A, CLIP2, SEMA5A, CHSY1, ANKRD11, USP22, ETV5, GATAD2A, EHD3, GDF15, INSR, PTBP1,
PLOD3, ARID1A, HIP1, GMEB1, SF3B4, PRRC2C, RPRD2, NCOR2, MTMR3, TBC1D10B, ADAM19, TNK2, DAG1, TRIM28, PLAT, SF3A2, SQSTM1, MKNK2, DDB1, WBP2, NUDC, CELF1, CD81, SMARCA4, SLC7A1,
PPP1R10, SF3A1, MGLL, ANK3, SPINT1, HCFC1, FAT1, BRD1, TANC2, EPB41L2, SETD5, PRRC2A, PWWP3A, MYO10, GOLPH3, IGF2R, CES3, NF2, HNRNPU, HUWE1, MMP15, ARHGAP1, RELA, KMT2A, ILF3,
MED15, FOSL2, MAP7D1, DDX21, CPT1A, SMG5, SASH1, SART1, IRGQ, GTF3C1, SMG7, DYNC1H1, GARS1, CIZ1, ZNF768, PRMT2IP, PRKDC, GLG1, NOTCH1, SUPT5H, PPP6R1, TRRAP, SFPQ, MORC2, TFAP2C,
TP63, PLXNA1, SLC38A10, TMCC2, KIAA0040, SMC3, SAFB2, LMNA, S100A11, SRRT, UBR4, LONP1, HERC2, CUX1, ADGRG1, SIPA1, PKD1P1, RGP1, PABPC3, ABHD2, ADAR, ZZEF1, ZBTB7A, CREB5, INTS1,
KANK1, PRKD2, LARP1, ADCY1, RUNX1, CELSR2, ARHGEF12, ST3GAL1, DSTYK, SPRED2, RBM15B, MTCL1, TCF20, BAG6, PXN, MSN, TNFRSF10B, RNF2, AHNAK, EPHA2, PKN1, SNX27, CHD8, ZNF580, MAML1,
SMARCC2, SCAMP4, HMGA1, SRPX, PABPC1, EEF2, SETD1B, GPR107, CLASP1, LAMP1, NTRK3, KIF3B, PSME3, CADPS2, MEGF8, MBOAT7, TTC19, MAP3K9, MAP2K2, TNRC6B, SEC63, PIP5K1C, MED16, UBE2O, PYGB,
HK1, KCND3, MLEC, SLCO3A1, GOLGA2, POU2F1, GCN1
